PRKCSH
Homo sapiens, CM4AI KOLF21J CRISPRi Gene Perturbation Atlas, Harmonizome

Up-regulated genes (193):
ABHD17C, ACER1, ACKR5, ACTL10, ADRA2A, AIPL1, ALDH3B2, ALLC, AMBN, ANXA1, ANXA13, ANXA8, AQP1, ARMS2, ASB15, ATP2B3, ATP6V1B1, BCO1, BLTP2, C11orf87, C19orf85, C1orf53, C1QL2, CD27, CD80,
CDCP2, CDHR4, CFAP119, CIMIP2B, CIMIP4, CKMT2, CLEC14A, CLEC6A, CLRN2, CMTM5, CORO2B, COX7B2, CRISP2, CRYBB2, CRYGA, CRYGC, CST1, CXorf65, DEFB134, DKK3, DMRT1, DOLK, EFNB1, EIF1B, EIF4E,
EMC8, EPM2A, EPX, ERVV-2, ETV2, FAM135B, FAM222A, FCN1, FGFRL1, FIBP, FSD1, GABRD, GATA4, GGCT, GIPC2, GOLGA8R, GPR37L1, GPRASP3, GPSM3, GRAP, HLF, HTD2, IFITM3, IGF2BP1, IRAG2,
ISLR2, ITM2C, JAG1, KCNA1, KCNA2, KCNA6, KCNT1, KLK7, LGSN, LILRA4, LIPH, LMOD2, LOC124906892, LRRC73, LY6K, MAGEC3, MAGED4B, MARCHF3, MB, MINAR2, MMP10, MR1, MROH2A, MS4A4A, MSC,
MSH6, NBPF19, NFYC, NT5C1B, OR13G1, OR51M1, OR5B2, OR5B21, OVOL3, PAX3, PCDHGB4, PDE9A, PDYN, PFDN5, PGBD4, PGM5, PHF3, PI16, PLAAT4, PLVAP, PPP1R27, PPP4R1, PRELP, PRMT7, PRR35,
PRSS22, PRSS54, PSMB10, PTGER1, PTP4A3, PTPN22, RALYL, RDH8, REN, RETNLB, RHOXF2, RNF148, RNF17, RP9, RPL24, RTP3, S100P, SAMD5, SCAMP3, SCML2, SCP2, SDS, SEL1L2, SELP, SFTPA2,
SHISA3, SLC10A6, SLC17A8, SLC22A11, SLC38A3, SLC9B1, SMIM41, SMLR1, SMPDL3B, SNRPD2, SOAT2, SPDYE11, STAT5B, STK26, TEDC2, TESPA1, TEX35, TEX55, TF, TFAP2A, TMEM151A, TMEM229B, TNFRSF13B, TOPAZ1, TRMT61B,
TRPM5, TRPV5, TRPV6, TTC22, TUBA4A, TXN, UCN, VAT1L, WFDC9, WNT2, WSCD1, ZAP70, ZBTB37, ZCWPW1, ZNF454, ZNF613, ZNF705B, ZNF708
